Celecoxib_NCI-H2122
Homo sapiens, Harmonizome dataset Tahoe Therapeutics Tahoe 100M Perturbation Atlas

Celecoxib perturbation in NCI-H2122 cell line (Tahoe Therapeutics)

Set type: drug perturbation
Association: gene-drug perturbation associations by differential expression of gene following drug perturbation
Measurement: gene expression by RNA-seq

Increased expression (100):
GBE1, ERRFI1, GAPDH, PDE4D, ASPH, NDRG1, ENO1, HNRNPH1, PLOD2, HERC4, FHIP1A, TMSB10, PGK1, VIM, ERO1A, CTNNB1, FNDC3B, NPM1, PKM, EEF1A1, LIMCH1, CCNI, DNAJC5, HELZ, SERPINE1,
RPS3, ZSWIM6, RBPJ, RNF103-CHMP3, PHLDB2, CHST11, DST, KDM4C, PRKCA, P3H2, RPS17, STC1, RAB10, RPL19, MPRIP, DCBLD2, NAP1L1, PGM3, ANKRD12, ABL2, ASH1L, MAP2K1, HSP90AA1, DOCK5, CALM2,
DOCK4, RPL5, TNRC18, UBXN4, RPS12, MT2A, SLC5A3, ETS2, IRS2, BCAR3, ANKRD17, BDP1, ARID4B, EXOC4, SRRM2, DARS1, DTNA, NAMPT, RAD51B, ERC2, EEF1G, SPAG9, EFNA5, RPL30, PTBP3,
FOSL1, RDX, KANSL1, RPS8, DDX1, RPS6, XDH, SLC2A3, MBD5, PPP2R2A, TPT1, WAC, RPL32, RPS27, UBE2G1, VMP1, KPNB1, RSRC2, FNBP1L, NUCKS1, HDAC4, BAIAP2L1, NKD1, TLK1, RPL23

Decreased expression (100):
ITGA2, LMO7, GRB10, CEMIP, PLAUR, ATOSA, SEMA3C, LAMC2, MYO1E, MDM2, RAB11FIP1, SVIL, MGAT5, GPRC5A, BMAL2, LAMB3, ANXA2, CEACAM5, SMOC1, MUC16, RBM47, INPP4B, ZFAND3, TJP2, CMIP,
BACE2, ZNF217, PARD3, MYO6, IGF1R, FOXO3, AHNAK, SDCBP2, LGALS3, STEAP4, IFIH1, HSPA5, PRELID2, ABHD17C, FN1, SGMS2, PELI1, MYO5B, GLUL, ZFAND6, CNKSR3, RESF1, TJP1, PARD6B, AKAP13,
SLC7A2, ANKRD36C, TAOK3, JUP, ASAP2, FOXO1, CD55, NHSL1, TAX1BP1, FBXO34, CEACAM6, ERBB3, KLF5, CPEB3, TC2N, CAMTA1, GOLGA4, CYP3A5, CLDN4, BZW1, NECTIN2, UBE2H, CD59, RCOR1, CAPN2,
ZBTB43, YME1L1, SMURF1, EGFR, AGAP1, PTPN12, ETV6, KDM4B, IFIT3, KDM6A, HNRNPU, AKAP9, OCLN, DDX60, SENP5, CFLAR, GPATCH8, SETX, PDE10A, ANTXR2, ABCG1, AK1, VGF, CTBP2, PALLD
